Organism: Homo sapiens
Source: Enrichr library LINCS L1000 Chem Pert Consensus Sigs
Set type: genes differentially expressed after treatment with a drug or compound
Resource: https://maayanlab.cloud/sigcom-lincs/#/Download

Up-regulated or higher (247):
AACS, AAMDC, ACLY, ACSL1, ACTA1, ADAMTS1, ADAMTS5, ADH1B, ADIPOQ, ADRA2A, AKR1C3, AKT3, ANK2, APPBP2, ARFGAP3, ARHGAP44, ATP1B3, ATP2A1, ATP5PD, BCAT1, BDKRB1, BHLHE41, BMP7, CA2, CA4,
CALB2, CALML3, CALML5, CAPN2, CAPN3, CCN3, CCNG2, CCR7, CD36, CD44, CD55, CES3, CIDEA, CKM, CLCA1, CLCA2, CLCA4, CLCN3, CLDN8, CLEC2B, CLEC5A, CLIP3, COL15A1, COLGALT2, COMMD3,
COQ8A, COXFA4L2, CPA3, CPPED1, CST6, CYP51A1, DAPK1, DCT, DDIT3, DDIT4, DDX21, DEGS1, DENND5A, DEPTOR, DFFB, DHCR24, DHRS2, DHX40, DIRAS3, DLK1, DMBT1, DNAJA3, DNAJB9, DPP4, DSC3,
DSG1, DSP, ECI1, EHF, EMP1, ENO2, EPHB6, EREG, ETV1, FABP5, FABP7, FAM117A, FASN, FCER1A, FCGBP, FDFT1, FGFR3, FLG, FXYD3, GCG, GMPR, GNAS, GNE, GPA33, HERPUD1,
HEY1, HK2, HMG20B, HMGCR, HMGCS1, HSD3B2, HSPB7, ID4, IDH1, IGFBP5, IL1RN, IL6, IMPA2, INSIG1, INSM1, IQGAP2, JAG1, JCHAIN, JUP, KIF1B, KIT, KLF4, KLHL41, KRT1, KRT10,
KRT14, KRT15, KRT16, KRT2, KRT20, KRT23, KRT5, KRT6A, KRT6B, LDHA, LGALS2, LGR5, LMNB1, LOX, LPXN, LRRN3, LUM, MAPK6, MKNK2, MLPH, MPC1, MPC2, MTA1, MYL2, MYOM2,
NAMPT, NFKB2, NGDN, NR1D2, NRN1, NSDHL, NUSAP1, NVL, PAK1, PARP2, PCK2, PCNA, PDZK1IP1, PELI2, PERP, PGRMC2, PHACTR2, PI3, PIGR, PLIN2, PLPP1, PLPPR4, PMP22, PNMA2, POSTN,
PPM1D, PPP2R5E, PRKAR2B, PROM1, PTPRN2, PTX3, RELB, RIN3, RP2, S100A7, S100A8, SCD, SCD5, SCG2, SCGB1D2, SCGB2A1, SCGB2A2, SCN3A, SEMA6A, SERPINB3, SERPINE2, SGK1, SI, SLC16A6, SLC26A3,
SLC2A3, SLC35A5, SLC38A2, SLC4A4, SLURP1, SMARCD2, SPARC, SPRR1A, SPRR1B, SPRY1, SQLE, ST18, STAR, SUSD4, SV2B, TBPL1, TESK1, TFPI2, TGFBR2, TGFBR3, TIMP1, TMEM100, TMEM45A, TMEM97, TNC,
TNFAIP6, TNFRSF11B, TP63, TPP1, TPSAB1, TPSB2, TRIB2, TRPV2, TSC22D1, TSPAN7, TTN, TUBB6, TXNIP, TYRP1, UVRAG, VCAN, WDR7, WIPI1, WNT5A, XYLT1, ZFPM2, ZNF750

Down-regulated or lower (249):
ACAT1, ACOT9, ADGRE5, ADIRF, AGRN, AHNAK2, AK1, AKAP12, ALB, ALCAM, ALDH5A1, ANXA1, ANXA3, AP2B1, ARAP2, ARHGAP29, ARHGDIB, AURKB, AZU1, B9D1, BASP1, BHMT2, BIK, BLNK, BLVRA,
BMP2, BST2, BUD23, C1QA, C1QB, C4BPA, CCN2, CD163, CD27, CD38, CD59, CD79A, CDA, CDC20, CDV3, CFH, CHCHD7, CHST15, CIAO3, CISH, CLU, CORO1A, CP, CPM, CPS1,
CRK, CRP, CSRP1, CTSC, CTSH, CXCL1, CXCL13, CXCL9, CYB5R2, CYBB, CYFIP2, CYP4B1, DCPS, DNAAF1, EHD3, EIF2S3, EIF3I, EIF5A, ELANE, ELK3, ERBB2, ESR1, ETNPPL, FAM13A, FBN2,
FCER1G, FCGR3B, FCGRT, FGA, FGB, FGF13, FGL1, FIS1, FOLR1, FOXO1, FPGS, FRMD4B, FXR1, FYB1, GALNT2, GBP1, GC, GINS2, GINS4, GLIPR1, GNG10, GOLGA8A, GPRC5A, GSTK1, GZMA,
HEATR1, HIGD1A, HPRT1, HSPB8, HSPD1, HSPH1, HTR3A, ID1, ID3, IFI27, IFITM2, IFITM3, IFT25, IGF2BP3, IL13RA2, IL15, IMPDH2, ISG20L2, ITGAE, ITGAV, ITIH2, JAK1, KRT18, KRT7, KRT8,
LAMC2, LBP, LCK, LGALS3BP, LITAF, LPP, MBP, MDK, MELK, MET, MME, MMP9, MOAP1, MRPL28, MRPS16, MRTO4, MSH6, MSN, MSRB2, MYL9, MYO5C, NCBP2, NEIL1, NIP7, NIT2,
NKG7, NLGN4X, NPDC1, NR2F1, NR2F2, ODC1, OFD1, OPN3, ORM1, P2RX5, PAH, PALLD, PAX5, PCP4, PDIA6, PFAS, PFN2, PIPOX, PLAU, PLSCR1, POLR1C, PRPF4, PRPS2, PTGDS, PUS7,
QDPR, RAB31, RAI14, RAMP1, RAPGEF2, RASL11B, RNASET2, RNF167, RPA1, RPL10, RUVBL1, S100P, SCRN1, SDC3, SEL1L3, SEMA3C, SERPINB9, SERPING1, SH3TC1, SHC1, SHMT1, SKP2, SLC1A1, SLC75A1, SMAD2,
SNX7, SORBS3, SORL1, SPP1, SRRD, STIMATE, STK26, STUB1, SUCLG2, SUV39H1, TACSTD2, TAF1D, TBC1D9, TBL1X, TCL1A, TESC, TGFA, TMEM106B, TMEM126B, TMEM14A, TMEM14B, TMEM176A, TMEM176B, TMEM243, TPBG,
TPM1, TRAPPC2, TRIM14, TRIP13, TRIP6, TRPS1, TSPAN1, TSPAN8, TSPYL5, TUBA4A, TXLNA, UBQLN2, VAMP8, VCL, VSIG4, WFDC2, WWTR1, YPEL5, ZFAND1, ZKSCAN1, ZNF124, ZNF586, ZSCAN18, ZYX

Gene set: Desmethylclomipramine
